# E2F1 OE HUMAN GSE2715 CREEDSID GENE 1129 UP

Organism: Homo sapiens
Source: ChEA3 benchmark signatures
Content: genes that go up after a single transcription factor is knocked out, knocked down or overexpressed (GEO study)

Genes (253):
POLR2F, BZW2, PRAME, TOMM22, GTF2B, CD63, RPL10A, ICAM1, FTH1P5, ODC1, PGD, TAX1BP3, COX7B, MXRA7, POP5, MAP1LC3B, ATP5MG, UBL5, EIF1, NFKBIA, ARPC3, RPL13A, NDUFB5, HSD17B10, EIF3CL,
QARS, RPL12, NCOA4, PSME2, RPS17, RPL3, TPI1, MAGEB2, CKS1B, NDUFS3, GOLGA8B, NOSIP, DDOST, ENY2, PRR13, RPL41, ATP6V0D1, PSMD6, PCLAF, HLA-A, RPL32, RPS15, COX5B, MDH1, FAU,
CSTB, COX7A2, OAT, ATP6V1E1, CDC37, GALE, KARS1, SEC61B, HSPB1, LAP3, COX8A, CYC1, UBC, ATP5PD, CDIPT, ATP5MC3, EIF3H, TAGLN2, KRT18, GHITM, UBA52, TTC4, RPL24, RPLP0P6, BOLA2,
S100A6, PEF1, HARS1, RPS27, RPS23, UROD, HIGD1A, EIF3K, TAF10, SPCS1, HSPA1A, RPL36A, UBE2Z, GAPDH, POLR2E, PITRM1, BIRC2, LTA4H, TSG101, IDH3B, COX6B1, ATOX1, ITM2A, RPL7A, LGALS1,
UQCR10, NUDC, HSPA5, NDUFAB1, EEF1B2, SLC26A2, NECAP2, PLAT, TIMM8B, LGALS3BP, CUTA, PSME1, UQCRQ, CPED1, PARK7, H3P6, NHP2, HLA-G, DBI, NDUFA13, ARL6IP1, MTCH1, MAGEA3, RARS1, ACAT1,
ST13, RRAGA, RPS9, TUBB3, EIF2B2, POMP, COX7A2L, HLA-C, GPX1, PRDX1, EIF3G, RPL8, GPNMB, SDCBP, RPS26, TAX1BP1, RUVBL2, PSMA5, NDUFC1, HLA-B, EIF3I, EPHA2, CCDC86, LAMTOR5, MAGED1,
SQSTM1, NAGA, CHCHD2, FTH1, NDUFA2, MFSD1, UQCRC1, PRMT1, EEF1D, ID1, TSPAN3, PDHB, HLA-E, CARS1, IMPDH2, TXNDC9, NSA2, SRPX, USP11, TMEM59, MRPL18, SNRPD2, ANXA5, ANXA2P2, YBX1,
PSMB7, COPB1, RPL11, ARL6IP5, RPS11, TM9SF2, CAPN3, EMG1, PSMD8, AURKAIP1, FTL, TTC19, DAD1, GLA, COA3, P4HA2, DESI1, TMEM208, LAMB3, S100A4, DYNLL1, BAMBI, RPS19, CRYZ, EBNA1BP2,
ATP6V1F, NAGK, YIF1A, TSC22D1, RPN2, RPL27, AHSA1, PSMB6, ATP5F1B, SOD1, CXCL8, PPIF, RPLP0, CSTF3, DDX27, WDR3, RPS5, MIF, PSMB3, PSMA1, POLR2L, TUBA1C, ATP6V1G1, MAGEA6, NME1-NME2,
VDAC2, BCAS2, TMSB10, B2M, RPL10, MRPL40, BEX3, TTC1, EIF6, ORMDL2, CD59, RPS24, PSMA6, PSMB4, SRP14, POLR2G, DYNC1I2, ATP6V1A, PSAP, SF3B5, RPS29, BLCAP, DYNLRB1, PFDN5, SRP19,
PPIA, NEU1, LSM1
